Organism: Mus musculus
Source: Enrichr library Gene Perturbations from GEO
Set type: genes differentially expressed after knockdown, knockout, mutation or overexpression of the named gene
Resource: http://www.ncbi.nlm.nih.gov/geo/

Up-regulated or higher (329):
2610002J23Rik, 2900054C01Rik, 2900057B20Rik, 5730507C01Rik, 9330109K16Rik, A2m, Abca13, Acsl3, Actb, Actg1, Agtpbp1, Ahr, Amfr, Ankrd13a, Ankrd29, Antxr2, Anxa5, Apela, Apoe, Aqp1, Aqp4, Arl6, Arl6ip1, Arl6ip5, Arl8a,
Astn1, Atp1a1, Atp2b1, Atp6v1a, Atrnl1, AW046287, B2m, Bex1, Bex4, Bhlhb9, Bhlhe22, Bhlhe40, Bpnt2, Bsg, Bst1, Btc, C030009J22Rik, C1qb, C4b, Ca14, Ca2, Cadm3, Cadps, Cadps2, Caprin2,
Cartpt, Cav1, Cd44, Cd47, Cd9, Cdh2, Cebpd, Cfdp1, Chdh, Chi3l1, Clcn3, Clic4, Clip3, Clu, Cnst, Cntn1, Col25a1, Cp, Cpeb3, Cryga, Crygf, Crym, Cspg5, Scp2, Ctsb,
Ctsd, Ctss, Cwc15, Ahrr, Dazap2, Dennd2b, Dennd5a, Dkk3, Dlg3, Dpy30, Drd1, Dusp26, Dynlrb1, Dzank1, E2f6, Edn2, Efemp1, Egr1, Ei24, Eif2s3x, Eif3g, Eif4a1, Elovl5, Epas1, Epb41l3,
Erh, Fbxw7, Fgf2os, Fkbp2, Fos, Foxn3, Frmd4a, Ftl1, Ftl2-ps, Fxyd1, Gabra1, Gadd45b, Gars1, Gfap, Glb1l3, Gm10401, GM20249, Gm2710, Gm3150, Gm4354, Gnai2, Gnb3, Got1, Gpc1, Gpm6a,
Gpr162, Gpr37, Gpx3, Grem2, Gsta4, Gstm5, H2bc13, H2bc27, H3f3a, H3f5, Hexb, Hey2, Hmgb1, Hmgb1l, Hnrnpa0, Hnrnph2, Hsp90ab1, Ifit1, Ifitm3, Ik, Ikbip, Il33, Ipo5, Irf2, Irs1,
Itgb8, Itm2c, Kbtbd2, Kcna5, Kcnj10, Kcnk1, Kdr, Klhl23, Klhl29, Krt18, Lcn2, Lin7a, Lmtk2, LOC100505062, Lrp11, Lrp4, Lrpap1, Lrrc2, Lrrc8a, Lrrn3, Ly6e, Ly75, Ly86, Mab21l1, Mest,
Mindy2, Mlc1, Mlf1, Mmp17, Msn, Mt1, Mt2, Nalcn, Nckap5, Ndnf, Nedd4, Nedd8, Nefh, Negr1, Nfe2l1, Nme2, Nmnat2, Notch2, Npm1, Nudt6, Nupr1, Ogfrl1, Opn1sw, Osbpl1a, Otx2,
Pacsin1, Parg, Pbdc1, Pbxip1, Pcdhb17, Pcdhb20, Pcolce, Pdlim3, Pdlim4, Pdpn, Pfn1, Pgm2l1, Phax, Phyh, Plpp3, Plppr4, Pmvk, Ppm1e, Prdm8, Prdx3, Prdx6, Prkcb, Prmt1, Prnp, Pros1,
Prrc2b, Prtg, Psenen, Psme1, Ptp4a2, Ptprf, Ptprn, Pygm, Rab3b, Rapgef2, Rc3h1, Rgs8, Rims1, Rin2, Rlbp1, Rnf144b, Rnf152, Rock2, Rtn1, Rtn3, Rtn4rl1, S100a10, S100a11, S100a16, S100a6,
S1pr3, Scara3, Scarb2, Scd2, Scg2, Scg3, Sdc4, Sec22c, Serinc1, Serpina3n, Serping1, Skp1, Slc14a1, Slc1a1, Slc22a17, Slc24a3, Slc2a13, Slc35e3, Slc39a1, Slc3a2, Slc4a10, Slc6a11, Snx25, Sorl1, Sox2,
Sparc, Sparcl1, Spats2, Spint2, Spon1, St6galnac6, Stat1, Sub1, Sulf1, Sulf2, Surf1, Sv2a, Sv2b, Syt11, Syt4, Tal2, Tapbp, Tceal3, Tceal9, Tgfb2, Tkt, Tmem130, Tmem176b, Tmem178b, Tmem38b,
Tmem50a, Tmem50b, Tmem98, Tmsb4x, Tram1, Trf, Trim32, Trim8, Tspan13, Ttr, Tubb2a, Tubb2b, Tubb5, Tyrobp, Ubc, Ube2q2, Ubl3, Unc80, Vat1l, Vim, Vps28, Vstm2a, Vsx2, Wdr82, Ywhaz,
Zdhhc21, Zdhhc22, Zfp36l1, Zfp472

Down-regulated or lower (271):
1110038F14Rik, 1600020E01Rik, 1810009A15Rik, 3010001F23Rik, 4930406D14Rik, 4930579G24Rik, 5830469G19Rik, A930003A15Rik, A930004D18Rik, A930005G22Rik, A930036K24Rik, Aasdh, Abca4, Abhd14a, Acadvl, Adcy6, Agpat3, AI503316, AI847159, Aipl1, Ankrd33, Ankrd33b, Appl2, Arfgef1, Arg2,
Arl3, Arr3, Atp11b, Atp5mk, B4galt1, BB114814, Bbs5, BE949265, Bfsp1, Brd9, C4bp-ps1, Cabp4, Cacna1f, Cc2d2a, Ccdc107, Ccdc126, Ccdc136, Ccdc24, Ccnl1, Ccnl2, Cd24a, Cdc42ep3, Cdhr1, Cdr2, Celsr3,
Cep20, Cetn2, Cfap96, Ciao2a, Clk1, Cnga1, Cops9, Cplx4, Cpt1a, Crx, Crxos, Cryaa, Cryab, Cryba1, Cryba2, Cryba4, Crybb1, Crybb2, Crybb3, Crygb, Crygd, Crygs, Dalrd3, Ddx1, Dleu7,
Dtx3, Rho, Ebpl, Ehbp1, Eif2s3y, Eif3e, Elovl2, Elovl4, Eml3, Epb41, Eps8, Erdr1x, Esrrb, Faim, Fam120aos, Fam161a, Fam3c, Fancg, Fbxl5, Fhip2b, Flad1, Frmpd1, Fyco1, Glmn, Gm10268,
Gm14290, Gm14326, Gm14399, Gm14434, GM19420, GM3601, Gm4076, Gm9958, Gnat2, Gnb1, Gngt1, Gnl3, Grina, Grtp1, Gt(ROSA)26Sor, Guca1a, Guca1b, Gucd1, Gzmm, H1f2, Hilpda, Hk2, Hnrnpa2b1, Hnrnph1, Hnrnph3,
Hps3, Hsbp1l1, Impdh1, Ip6k2, Itfg2, Ivns1abp, Katnip, Kcne2, Kcnj14, Kdm4c, Klhl18, Kpna2, Kxd1, Nrl, Ldha, Leng8, LHFP, Lim2, LOC100048552, LOC100503186, LOC100503456, LOC100503721, LOC100503793, Mapk1ip1, Mapre3,
Mat2a, Mbd6, Mef2c, Mettl3, Mff, Mip, Mir124-2hg, Mir124a-1hg, Mirlet7d, Mmd2, Morf4l1-ps1, Mpp4, Mrfap1, Mylk, Nadk2, Nae1, Nap1l1, Nap1l5, Ndufv3, Neurod1, Nlk, Nxnl2, Oaz1, Opn1mw, Osgep,
Pank4, Pcbp2, Pdc, Pde6b, Pde6g, Pde6h, Pdzph1, Pkm, Plk5, Pnpla3, Prcd, Prkd1, Prom1, Prph2, Rabgef1, Rbm7, Rbp3, Reep6, Rgr, Rgs9bp, Rhot1, Rmdn3, Rnf207, Rom1, Rp1,
Rp1l1, Rpgr, Rpgrip1, Rpl10a, Rpl26, Rpl31, Rpl34, Rpl39-ps1, Rpl9, Rps12, Rps13, Rps15, Rps21, Rps27rt, Saxo6, Senp3, Serinc4, Sgk1, Sh2d1a, Shisa2, Slc16a6, Slc17a7, Slc1a7, Slc22a29, Slc25a33,
Slco4a1, Snap25, Snhg6, Snhg8, Spata1, Sptssa, Srek1, Srsf6, St6galnac2, Stard7, Sumo1, Supt16, Taf5, Tbc1d8, Tdg, Tex30, Tial1, Tlcd3b, Tma7, Tmem106c, Tmlhe, Tnfaip3, Tob2, Trafd1, Ttc8,
Tulp1, Uap1, Ube4bos1, Uckl1, Unc119, Upf3b, Uqcc3, Uqcrh, Usp33, Usp6nl, Vbp1, Wdr17, Wdr31, Wdr75, Ybx3, Zbtb18, Zdhhc16, Zfas1, Zfc3h1, Zranb2, Zscan26

Gene set: Neurod1 Conditional KO under Crx promoter mouse GSE35396 sample 3092
Study: GSE35396
